Gene set: Prnp KO mouse GSE21718 sample 385
Species: Mus musculus
Database: Enrichr library Gene Perturbations from GEO
Study: GSE21718
Set type: genes differentially expressed after knockdown, knockout, mutation or overexpression of the named gene
Resource: http://www.ncbi.nlm.nih.gov/geo/

Up-regulated or higher (337):
Slc35f4, Gucy1b1, Smim3, Rnf128, Isg15, Acot2, Adm, Rsad2, Vegfd, Cd163, Rassf5, Matn4, Ttr, Dlg3, Jag1, Cxcl1, Col1a2, Dusp1, Ptprb, Ccl12, Gcc2, Eva1a, Zfp109, Fmod, Gria3,
Nr1d2, Oca2, Tmt1a, Sgtb, Fgl2, Zfp189, Rnd3, Gbp7, Washc4, Nefh, Ptgs2, Amy2a4, Xist, D530037H12Rik, Polr3f, Scube2, Ghdc, Gjd2os, Dcn, Ifit1, Klf9, Scn8a, Ror2, Rora, Omg, Kcnd2,
Gabra2, Fam131b, Slc16a4, Rmnd5a, Aldh1a2, Krt2, Ampd3, Dgkg, Usp18, Rflnb, Tac1, Ifi44, Egr1, Gpr37l1, Epyc, Ca8, Hba-a2, Abhd18, Mrc1, Mylip, AA408251, Usp27x, Mas1, Pla2g7, Acad8,
Spin4, Abcb1a, Irgm2, Slc16a1, Tenm1, Prkce, Dlg4, Junb, Cdh9, Tdo2, Alas2, Cldn10, Icam5, Coch, Usp8, Nefm, Pde1a, Lrrk2, Nhsl2, Dtd1, Mtfp1, Fam184b, Diaph2, S100a4, Tspan7,
Stk26, Mgp, Ocln, Calca, Pcp4l1, Klf6, Calb1, Pfkp, Edn1, F13a1, Kcna3, Slc33a1, Nptx1, 1200015M12Rik, Nmi, Fxyd7, P4ha1, Mcam, Map6, Gabra1, Il33, Pmaip1, Zfp758, Ear12, Dstyk,
Calcb, Enpep, H2bc18, Psd3, Fam81a, Cyp2j9, Vsnl1, Rasgrp1, Bdnf, Ctla2a, Cnnm1, Clstn3, Adh1, Usp22, Osr1, H2-Q2, Pura, Prkcg, Csrp1, Ryr2, Gjb6, Hsd11b1, Kcnip4, Tbx18, Csf2rb2,
Zfp146, Acaca, Slc47a1, Casp1, Ptn, Gbp6, Hbb-b2, Cacnb4, Rrbp1, S1pr1, Lilrb4a, Serpinb9, Mog, Icam1, Extl1, S100a1, Irs2, C1ql3, Dnajb4, Aldh1a1, CML3, Smoc2, Adcy8, Slc6a20a, Lynx1,
Irgm1, Mchr1, Ptgds, Depdc7, Osmr, Clec14a, Myo5b, Ccn1, Gbp3, Efemp1, Pkp2, Ctla2b, Plppr4, Pcdh20, Ell2, Luzp1, Snhg11, Gjd2, Aqp4, Trim30a, Itih5, Kcnj3, Vps26b, Nrip3, S100b,
Hspa1b, Igf2, Slc14a1, Npy2r, Hbb-b1, Cxcl10, Camk2a, Gm14326, F3, Nr3c1, Col6a1, Camk2d, Rbm43, Higd1a, Rapgef4, AI464131, Ccdc85a, 2810043O03Rik, Psmb8, Sstr1, Cidea, Relb, Olfm3, Col1a1, Trpc6,
Aspa, Vwf, Serpine1, Ank, 2900097C17RIK, Sytl2, Bpnt1, Sema3e, Zmat3, Lct, Hlf, Kdr, Gjb2, Csnk1g1, Metrnl, Pdzph1, Calhm5, Glycam1, Stard4, Agt, Iyd, Alox8, Cdhr1, Ahsp, Slc7a3,
Gpr37, Atp1a2, Rbbp9, N4bp1, Ly6a, Acyp2, Ndufaf1, Folh1, Lrp1b, Cacna1a, Hpca, C77370, Serpinf1, Add3, Nefl, Sox21, Myoc, Fos, Arhgap24, Epb41l3, Mapk8ip1, Sgip1, Gab3, Cpeb1, Atp6v1g2, AI504432,
Ifih1, Cpne6, Glipr1, Cdh1, Calhm2, Sowaha, Flt1, Tmem191, Kl, C77614, Trpc1, Matn2, Hapln1, Cx3cr1, Hspa1a, Rasgrf1, Tlcd4, Cmbl, Abhd3, Ankrd33b, Prss35, Pf4, Fam227b, Tmt1a2, Elovl2,
H2bc13, Jam3, Elovl7, Slc26a4, Sdad1, Lrrc2, Pakap, Iigp1, Foxc2, Rian, Cplx2, Taf7, Gatm, Shank3, Pde4a, Fa2h, B2m, Thyn1, Pfn1, Nop2, Cd38, Bfsp1, Dph6, Rin2, Gstt3,
Htra1, Eml6, Fam131a, Chn1, Unc13a, Tmcc3, Ppargc1b, Lyve1, Lrrtm2, Klhl42

Down-regulated or lower (263):
1700097N02Rik 2310030G06Rik 2610005L07Rik 2700099C18Rik 6430706D22Rik Aard Abca8a Ada Adamts7 Adprs Agbl5 Akr1c12 Akr1c13 Alad Aox4 Ap1m2 Ap4m1 Arg2 B9d1 Bub1 Bub1b C1qtnf3 Calml4 Carhsp1 Casq1
Ccdc163 Ccna1 Ccna2 Ccnb2 Cd1d1 Cdc7 Cdca5 Cdca7l Cdk1 Cdkn1c Cenpa Cenpf Cenpk Cenpn Cfap141 Cfap61 Cfap95 Chaf1b Chd7 Cilp2 Clic1 Clmb Cnmd Cox6b2 Cpa2
Cpxm1 Crabp1 Crip2 Crlf1 Crnkl1 Crybb1 Crygn Ctf1 Cyp39a1 Cyp4f16 D6Ertd160e D9Ertd306e Dact1 Dct Ddb2 Ddx3y Ddx4 Depdc1a Dlgap5 Dll3 Dlx1as Dlx4 Dmkn Dnai4 Dnajb13
Dnph1 Dpf1 Drc3 Dstn Dusp14 Ecel1 Ecrg4 Eefsec Eif2s3y Eomes Ephb6 Fam50b Fblim1 Fbn1 Fiz1 Fmnl3 Fsip1 Gatad2b Gins1 Gpr35 Gramd1a Grem1 Grtp1 Grwd1 Gsap
Haus4 Hc Hdc Hmmr Hsd17b8 Hsf2 Hypk Ift122 Igf2bp3 Igfbpl1 Igsf9 Iqgap3 Isoc2b Ivd Kdm5d Kif22 Klkb1 Knstrn Krt8 Lgals3 Lgals4 Lhx5 Lig1 Lpar3 Lpo
Lrrc23 Lrrc46 Lrrc8a Ltbp2 Macrod1 Macroh2a2 Mbnl3 Mcm2 Mcm5 Mcm6 Mcm7 Mdk Meig1 Melk Mfap2 Mfap4 Miip Mki67 Mmp11 Mmp2 Mms22l Mns1 Mtarc1 Mturn Myb
Mycbpap Myo7a Ncaph Necab3 Neurog2 Nhlh1 Nme5 Nrm Nt5c3b Nt5dc2 Odc1 Ormdl3 Pbk Pdlim3 Pdlim4 Pla2g4b Pla2g6 Plekhg2 Plin2 Pold1 Pole Polm Ppp1r14a Ppp2r3d Pradc1
Prc1 Prelp Prim1 Prokr1 Prss8 Ptgr1 Pth2r Ptov1 Pttg1 Pycr1 Rab26os Racgap1 Rasl2-9 Rdh5 Rfc4 Rfng Ripk4 Ropn1l Rpl39l Rpp25 Rpp40 Rsph1 Sass6 Saxo4 Saxo6
Serpinb1b Sp5 Sgcg Shkbp1 Slc25a28 Slc27a3 Slc29a1 Slc66a1 Smpd2 Sord Sox12 Spa17 Spag6 Spef1 Srrd St7 St8sia2 Stac2 Stil Svbp Syce2 Tac2 Taf6l Tagln2 Tcea3
Tcf19 Tcim Tead2 Tekt1 Tekt2 Tes3-ps Tex52 Tfap2c Timm17b Timm50 Tmem121 Tmem131l Tmem35b Tmigd1 Tnni3 Tpx2 Trip13 Tsku Tsnaxip1 Tuft1 Usp3 Uty Vash2 Vcan Vps72
Wbp1 Wrap53 Xab2 Xlr3b Xlr4c Rad51 Xrn2 Zfhx4 Zfp398 Zfp57 Zgpat Zim1 Zmynd10
